LJP006 MCF10A 3H-AZD-8055-0.12
Homo sapiens, Enrichr library LINCS L1000 Chem Pert

Set type: genes differentially expressed after treatment with a drug or compound
Resource: https://clue.io/

Up-regulated or higher (48):
ALDH1A1, APBB2, ARID5B, ARL4C, CCL4, CCNG2, CD24, CDKN1B, CLU, CYTH1, DAPK1, DEPP1, DHRS3, EGFR, F2R, FHL1, FLNA, GABRP, GJA1, GNLY, GZMA, GZMB, H1-10, HBP1, HMGA1,
IGFBP7, JCHAIN, KIF14, KRT81, LEPR, LGALS1, NPIPB3, OPN3, PCDH9, PXDN, RARRES1, SFRP1, SLC29A1, SOX4, SPP1, SPTBN1, SRGN, SYNE2, TFPI2, TGFBR2, TSC22D3, TSPAN4, UCHL1

Down-regulated or lower (49):
TOX3, NR4A2, WFDC2, JMJD6, CALB1, RPP38, HSPA14, BAG2, TNC, GCH1, CEACAM5, ACSL5, FASTKD5, MIR22HG, PRPF4, TDO2, FAS, ECI2, MAGEA6, CEMIP, CRISP3, SCG5, BCL2A1, PIP, EGR3,
GGH, AQP3, HSPA1A, COL1A2, CCNE2, RRS1, FOLR1, CCL20, SLC7A1, TMEM158, SFN, PHLDA2, BAZ1A, SLC16A6, CEACAM1, CRISPLD2, MAP7, PELO, SPTSSA, EMX2, FBXO21, LRP4, ODC1, MAGEA3
